Gene list: Calcitriol-0.04 mg/kg in CMC-Rat-Kidney-3d
Species: Rattus norvegicus
Database: Enrichr library DrugMatrix
Set type: genes differentially expressed in rat or human cells and tissues after a compound
Resource: https://ntp.niehs.nih.gov/drugmatrix/

Up-regulated or higher (312):
Acaa2, Acsl4, Acta2, Adamts1, Adamtsl4, Adprs, Adss2, Agrn, Aif1, Anxa1, Ap2m1, Apoe, Arf4, Arl8a, Atp1b1, Atp1b3, Bcas2, Btf3, Btg2, Bzw1, C17h6orf62-ps1, C1qa, C1qb, C1qbp, C1qc,
Ca2, Calm3, Calml4, Cavin3, Cd14, Cd53, Cd63, Cd74, Cdc42, Cdh1, Cdk20, Cfl1, Cib1, Clcn1, Clu, Cnp, Col18a1, Col4a1, Col6a1, Col6a3, Comt, Coprs, Cotl1, Cp, Cpne3,
Csrp1, Ctsc, Ctsd, Ctsl, Ctss, Cubn, Cxcl10, Cxcl11, Cxxc5, Dab2ip, Dcn, Ddx6, Decr1, Dynll1, Eef1b2, Eif2s1, Eif3g, Eif4a1, Eif5, Emc3, Epcam, Etf1, Ethe1, F3, Fbxw11,
Fcgr3a, Fcgrt, Fgl2, Fkbp1a, Fkbp5, Flna, Furin, G0s2, Gadd45a, Gda, Gdf15, Gdi2, Gja1, Glmp, Glul, Glycam1, Gnb1, Gpnmb, Gpx2, Gpx3, Grn, Gsta3, Hadhb, Hand1, Hao2,
Havcr1, Hmga2, Hnrnpm, Hprt1, Hspa5, Hspa8, Htra1, Iars1, Id3, Ifit3, Ipo7, Irak2, Irf1, Irf7, Irf9, Itm2c, Itprid2, Jak3, Kctd1, Pnp, Kti12, Lcn2, Lcp1, Ldha, Ldhal1,
Lgals3bp, Lig1, Litaf, LOC120101643, LOC685548, Lsp1, Lsr, Ltbp4, Ly86, Lypla2, Lyz2, Mag, Manba, Map2k1, Map3k12, Mgll, Mgp, Minpp1, Mrpl17, Mrps5, Mtmr11, Myh9, Myo9b, Myof, Nap1l1,
Ndrg1, Nedd4, Nedd8, Nek6, Nit1, Npc2, Npm1, Nptxr, Nubp1, Oas1k, Ostf1, P4hb, Palm2akap2, Pcbp1, Pck1, Pdia3, Pecr, Pgam1, Plac8, Plec, Plpp2, Pnrc1, Poglut3, Pold4, Polr1h,
Ppfia4, Ppp2r1b, Prdx1, Psma1, Psma6, Psmb10, Psmb9, Psmd4, Psme1, Psme2, Ptcd3, Ptger3, Pts, Pttg1ip, Rab11a, Rab11b, Rab11fip5, Rab17, Rack1, Rarres2, Rbbp7, Rbp1, Rdh10, Rfk, RGD1561181,
RGD1563521, Rhoc, Rin2, Rnf114, Rnps1, Rpl10, Rpl10a, Rpl12, Rpl23, Rpl39, Rps10, Rps11, Rps19, Rps20, Rps3a, Rps6, Rps8, Rpsa, Rraga, RT1-Da, S100a16, S100a4, Samd9, Sar1b, Sc5d,
Sdcbp, Sec11a, Serpina3n, Serping1, Sert1, Sf3b2, Sft2d1, Sh3bgrl3, Shisa5, Skap2, Slc22a1, Slc22a18, Slc27a2, Slc2a2, Slc31a2, Slc34a2, Slc4a4, Slc6a18, Slc7a7, Slc7a9, Smim14, Smtnl2, Snrpel1, Snw1, Snx5,
Sod1, Sorbs1, Sp110, Spcs3, Spp1, Spsb1, Sptbn1, Srm, Srsf5, Ssr2, St3gal6, Stat2, Stat3, Stk10, Sumo3, Sypl1, Tagln2, Tcp1, Tff3, Tgm2, Thada, Tmed10, Tmed9, Tmem147, Tmem176a,
Tmem252, Tnfrsf12a, Tns1, Tpm4, Tpt1, Trappc1, Trex1, Trim28, Tsc22d1, Tsc22d4, Tspan8, Tuba1b, Tubb4b, Tubb5, Txn1, Txnip, Tyrobp, Ube2b, Ube2l6, Ube2z, Ubqln1, Ugdh, UGT1A6, Uhrf2, Usp18,
Usp5, Vim, Vmp1, Vnn1, Vps25, Wbp2, Wdr1, Wdr83os, Wfdc2, Ywhah, Zc3h7b, Zeb1

Down-regulated or lower (288):
Kptn, Hspe1, Osgin1, Cmbl, Inmt, Slc3a1, Urod, Slc22a12, Gbe1, LOC103690178, Ankrd13c, LOC690109, Nudt7, Atp5po, Gclc, Tmem14c, Umod, Chpt1, Grhpr, Tceal9, Atp6v1h, Slc25a3, Nit2, Mdh1, Rap1gap,
Papss1, Gsta2, Pabir1, Cox5a, Thap4, Echdc2, Mrpl16, Gatm, Acads, Cisd3, Sparc, Nudt4, Tmem50b, Txndc12, Alas2, Etfb, Rtl8a, Me1, Cyp2e1, Gucy1b2, S100a1, Krt7, Pcca, Pgrmc1, Csde1,
Fn3k, Mrpl15, Acat1, Fbln5, Fuom, Hacl1, Fahd2a, Dio1, Ndufs7, Kcna2, Clk4, Kgd4, Uqcrh, Defb1, Tst, Txndc15, Coq7, Bckdhb, Nnt, Pccb, Ivd, Vdac2, Hrg, Ndufa10l1, Mcee,
Mpst, Dpp4, Micos10, Prss8, Atp5f1a, Coa5, Fmo1, Dusp3, Gng13, Sult1c2a, Pxmp2, Xpo7, Ip6k1, Cth, Atp5f1d, Spp2, Fam20c, Igfbp5, Ndufb7, Ctbp1, Ddc, Adi1, Sephs2, Haao, Creg1,
Fbp1, Gstp1, Uqcrc2, Amacr, Ndufv2, Sostdc1, Ndufb11, Rida, Ankrd10, Mtarc2, Slc2a5, Tspan3, Idh3g, Vegfa, Selenop, Msrb1, Aldh6a1, Klk1b3, Mrpl28, Igfbp3, Gpm6a, Fmc1, Dhrs11, Selenbp1, Clybl,
Upb1, PTHR1, Agxt2, Hibadh, Slco1a8, Mif, Cycs, Ak3, Atp5pb, Dcxr, Nme2, Hbs1l, Slc37a4, Abcb10, Slc25a10, Isoc2b, Snx3, Egf, Lrp2, H1f0, Bri3, Zfand6, Camk2n1, Ermp1, Ahcy,
Hexa, Mfn2, Ndufb5, Dhtkd1, Acadvl, Hsd11b2, Atp6v1a, Mccc1, RGD1565889, Kifc1, Samm50, Galnt11, Fah, Nat8f3, Mrps7, Stard10, Gclm, Ccni, Kctd6, Pah, Clta, Rab29, Fxyd2, Cox7b, Bckdk,
Acsm2, Use1, Cxcl12, Kank1, Ldhb, Popdc2, Pyroxd2, Cwc27, Park7, Atp5f1c, Odc1, Lypla1, Serp1, C10h5orf15, Ppp1cc, Crym, Immt, Smpd1, Plpbp, Pgk1, Ppp1r1a, Mrps35, Dgkg, Rpl6, Rps17,
Septin4, Mgat4b, Nlgn2, Slc6a8, Ran, Chchd3, Ibsp, Fth1, Atp5mf, Ppp1r1b, Crtap, Atp5mc1, Gc, Prodh2, Nipsnap1, Macrod1, Anpep, Slc7a12, Xylb, G6pc1, Abhd14a, Slc25a30, Snx6, Ak4, Phpt1,
Ndufb8, Isyna1, Mdh2, Cbs, Stmn1, Lhpp, Cops4, Ncbp1, Csad, Nrep, Akr7a3, Dpp7, Lactb2, Hoga1, Mpnd, Espn, Acy1, Mavs, Tmem183a, Scnm1, Echs1, Acadm, Hnmt, Abhd14b, Cdo1,
Acss2, Ces1c, Mcrip2, Sccpdh, Atp6ap2, Ctsh, Tmem38a, Psph, Slc22a2, Zfp36l1, Fmo3, Aadat, Marchf6, Ggh, Arl2bp, Anapc5, Psmd12, Cops2, Mpc1, Cisd1, Glyatl2, Tmlhe, Gnmt, Prph, Slco1a1,
Pgap6, Gamt, Ndufa5, Khk, Ndufb10, Lias, Slc38a3, RGD1564906, Gstt3, Kiaa1191, Bkgd, Glod5, Cryz
